Organism: Homo sapiens
Source: Enrichr library LINCS L1000 Chem Pert
Set type: genes differentially expressed after treatment with a drug or compound
Resource: https://clue.io/

Up-regulated or higher (32):
ABL1, ADH5, ANXA11, ARHGAP28, BABAM2, BAX, CA12, CASP10, CBFA2T2, CCR9, CDC20, CDC45, CERS4, CHRDL1, CIZ1, CLPX, CLTA, COL1A1, CPNE1, DICER1, DSG2, EFCAB11, EIF1AX, EPAS1, GNB5,
HLA-DQB1, MSH6, NAXD, NOTCH1, PRKAR1B, SPP1, SYK

Down-regulated or lower (8):
- ADRA1A (adrenoceptor alpha 1A)
- AQP9 (aquaporin 9)
- BHMT2 (betaine--homocysteine S-methyltransferase 2)
- CPSF7 (cleavage and polyadenylation specific factor 7)
- KIR3DL1 (killer cell immunoglobulin like receptor, three Ig domains and long cytoplasmic tail 1)
- RB1 (RB transcriptional corepressor 1)
- WASHC3 (WASH complex subunit 3)
- ZNF862 (zinc finger protein 862)

Gene list: CPC001 VCAP 6H-rimcazole dihydrochloride-10.0
